CPC013 A549 24H-hy-50940-10.0
Homo sapiens, Enrichr library LINCS L1000 Chem Pert

Set type: genes differentially expressed after treatment with a drug or compound
Resource: https://clue.io/

Up-regulated or higher (111):
ABCE1, AGER, AHCYL2, ANAPC5, APOOL, ARHGAP19, ARHGAP22, ARHGAP33, ARHGAP35, ATOSB, ATP6V0A1, ATP6V0E1, ATP8B2, C2orf68, C6orf15, CCL17, CHD4, CLCN4, CPSF7, CTRB2, DPT, DTNA, DUSP7, EFR3B, EN1,
GPALPP1, GRM5, H2AX, H4C4, HAVCR1, HFE, HIC2, HNRNPA3, HSPA1L, HSPG2, HUS1, IFNW1, IGF2R, IGFALS, INF2, INPP5B, ITCH, ITGBL1, ITIH4, ITPR1, JUN, KBTBD11, KCND3, KCNJ12, KCNMA1,
KDM4A, KDM6A, KIF22, KLHL28, KRT19P2, LDB3, LILRA6, LMO4, MAP4K5, MAPRE3, MLNR, MPP3, MRPL24, MT1G, NEMP1, NEU2, NOX4, NPAS1, NPAS2, NPRL3, NPTN, NR0B1, NR0B2, NR4A3, NRP1,
NRSN2, NRTN, OPRM1, P2RY2, PNOC, PPFIBP2, PPIA, PPP1R9A, PPP2R5D, PRNP, PTMA, QKI, RAB27A, RENBP, RETSAT, RREB1, SEC63, SHTN1, SLC26A1, SNRPD3, SOS2, TBX10, TCF12, TCP10L3, TCTN1,
TFCP2, TFDP2, TG, TM4SF1, TM9SF1, TMPRSS3, TOX4, ULK2, UTP14A, WFDC8, ZNF329

Down-regulated or lower (129):
ALDH18A1, ADCY10, ASIC3, CRB1, CFAP410, CRK, CORO1A, HAND2, SATB1, E2F4, CNTLN, CHD9, CIITA, PHGDH, DSP, HPRT1, CROCC, GABRA4, MYL9, PGM1, COPS8, JMJD6, CCDC33, MELK, LSR,
MRPS2, FAM149A, DIAPH1, CHD3, HROB, LAGE3, FGFR2, PRKAR1B, COL6A1, GNA11, CHRNG, PSME2, CHI3L1, GAD1, CCDC40, CDC45, IARS2, NALF2, ELK4, CD86, HLTF, DDR1, SH3BP5, ARAP2, DDX28,
TIMP2, NGRN, ATP2C1, GBE1, DHX9, ARHGAP28, RAC2, PSMD2, ASGR1, AMPD3, CENPC, METRN, ADAM28, PTK2B, DCP1A, ATP6V1D, TMCO1, GLI2, IPO13, DFFA, AURKA, GFER, CASP3, DNAJB5, HFE,
C2CD2, DAXX, ESRRA, CALML5, AGK, APEH, FKBP4, FDFT1, ARHGAP25, B3GALT1, FBXO11, BAD, NPC1, AUH, CENPM, EML3, ZNF586, BABAM2, SMIM8, JADE2, BECN1, BTC, PARP1, ADH5, FOXD2,
APBB2, PLEKHH3, BTG3, CNOT4, IQGAP1, CA12, STAT5B, CAPRIN1, SGCB, BNC2, PGRMC1, AMACR, BSPRY, CNIH1, DSG2, ESS2, CCT8, HIKESHI, CHIC2, CACNB1, ACSL1, ZMIZ1, COASY, ARID5B, DDX19A,
KLHL21, BHLHE40, EEF1D, EIF4E2
